# type II IFN (IFN-gamma1b) DB00033 human GSE5542 sample 2477

Organism: Homo sapiens
Source: Enrichr library Drug Perturbations from GEO
Set type: genes differentially expressed after treatment with a drug or compound
Resource: http://www.ncbi.nlm.nih.gov/geo/

Up-regulated or higher (279):
ABCC1, ACSL3, ADAR, ADGRE1, ALDH2, ALDOA, APOL1, APOL2, APOL3, APOL6, ASPM, B2M, BATF3, BST2, BTN3A2, C1QBP, C1R, C1S, C3, C5orf15, CALCOCO2, CALM2, CALM3, CAPRIN1, CARS1,
CASP7, CASP8, CAST, CBR1, CCL2, CCT4, CD2AP, CD47, CEBPB, CFH, CFHR1, CNBP, CREG1, CSRP1, CTSB, CTSC, CTSL, CTSS, CXCL2, CXCL5, CYP24A1, DDIT4, DDX1, DDX21, DDX60,
DENND5A, DNAJA1, DNPEP, DRAM1, DUSP5, DYNLT1, EDF1, EEF1G, EEF2, EIF3L, EIF3M, EIF4A3, ENO1, ERH, ERLIN1, FABP5, FAM111A, FBL, FBXO7, FKBP11, FLNB, FN1, GAPDH, GBP1, GBP2,
GCLM, GLA, GLRX, GSTK1, GSTO1, GUK1, H1-0, HIF1A, HK1, HLA-A, HLA-B, HLA-C, HLA-E, HLA-F, HLA-G, HLA-J, HNRNPF, HNRNPK, HSPA9, HSPD1, HUWE1, ID1, IDO1, IER2, IFI16,
IFI30, IFI35, IFIT3, IFIT5, IFITM1, IFITM2, IFITM3, IGFBP3, IGFBP4, IGFLR1, IL15RA, IL32, IRF1, IRF9, ISG15, ISG20, ITM2B, JAG1, JUNB, KARS1, KRT8, KYNU, LAP3, LAPTM4A, LBH,
LDHA, LGALS3BP, LXN, MAT2B, MCL1, MET, MIR1244-3, MORF4L2, MSN, MSRB1, MT1G, MT1H, MT1HL1, MT1X, MT2A, MTHFD2, MTUS1, MVP, MX1, MYC, MYD88, NAMPT, NBN, NDUFA9, NFKBIA,
NMI, NNMT, NPC1, NPC2, NPM1, NUCB1, NUCLEOLIN, OAS1, OAS2, OAS3, OASL, PARP12, PDIA3, PDLIM1, PFN1, PGD, PGK1, PLAAT4, PLOD2, PLS3, PLSCR1, PMAIP1, POMP, PPA1, PPIB,
PRDX6, PSENEN, PSMA1, PSMA3, PSMA4, PSMA5, PSMA6, PSMB10, PSMB2, PSMB3, PSMB4, PSMB8, PSMB9, PSME1, PSME2, PSMF1, PTGES3, PTMA, PTP4A1, RAB5IF, RARRES1, RBCK1, RBMS1, RIGI, RIPK2,
RND3, RNF114, RPL13AP6, RPL18AP3, RPL19, RPL21, RPL23A, RPL27, RPL28, RPL37, RPL4, RPL8, RPLP1, RPS11, RPS12, RPS16, RPS19, RPS2, RPS24, RPS27A, RPS27L, RPS5, RPS8, RPS9, S100A11,
S100P, SAMHD1, SAT1, SECTM1, SERPINE1, SERPING1, SET, SIK1, SLC12A7, SLC1A5, SLC25A5, SLC30A1, SLC38A2, SMOX, SNRPB, SP110, SPATS2L, SPTSSA, SQOR, SRGN, SRSF2, ST8SIA4, STAT1, STAT3, STEAP1,
STRA13, TAP1, TAPBP, TASOR2, TGIF1, TGM2, TLR3, TMSB10, TOB1, TOP1, TPT1, TRIM21, TRIM22, TSKU, TSPO, UBB, UBC, UBD, UBE2D3, UBE2E1, UBE2L6, UBE2Z, USO1, VAPA, VDAC2,
VIM, VRK2, WARS1, XAF1

Down-regulated or lower (321):
NDUFS5, POP5, HJURP, JAK1, TUBA1A, TRMT5, MALL, NDUFB2, NDUFB1, XRCC5, FIBP, TXNRD1, ATP5MC1, S100A4, CCNB2, ACTB, MAGED1, PTTG1, RPL23, RAC1, UQCRQ, RPLP0, RABAC1, TMEM14B, SPINT2,
EMP3, AKR1C3, CYC1, NT5DC2, POLR2I, LASP1, NQO1, ARPC1A, PARK7, VTI1B, TUBB4B, TUBA1C, ATP5F1E, TRIP13, RPL5, POLR2J, DBI, SPDL1, AHNAK2, TPD52L1, PEBP1, RRAS, POLR2G, KRT7, MPRIP,
GET1, SEC13, SEPTIN9, HSPA1B, CD9, CCT3, PRC1, PPP1R3C, MPC2, HSPA1A, ATP5MF, MAEA, INHBB, ACTG1, RPS7, TUBB3, SYNGR2, NDUFA1, RPL6, RPL7A, NPIPA1, HNRNPA0, STARD7, RPS18, RPL24,
GTF2IP1, UQCR10, CRYZ, FHL2, NHP2, ANXA2, RPA3, AHNAK, MDH1, S100A10, PTTG1IP, PLP2, SNF8, LGALS3, TRIAP1, ALDH3A1, ORMDL2, PTDSS1, RHOA, UCP2, ALCAM, CNTN1, HSPA8, POLR1D, H2AZ1,
SNRPF, ATF4, HACD2, TIMM10, NGRN, MGST3, RTN4, CDK4, H3P6, DCTN3, SLC7A5, TRAM1, SPCS1, SNRPE, MORC4, ETFB, GLO1, HPCAL1, IGFBP6, AMZ2, RPL22, GNG12, GPRC5A, FTL, ALDH1A1,
PLPP2, RPS4Y1, TUBG1, INAVA, RPS13, MRPL33, AXL, MXRA7, CSGALNACT1, EEF1A2, MTCH1, CCNB1, MORF4L1, ACLY, AKR1B1, RTL8C, PDXK, RPL11, PERP, LGALS1, TUBA1B, DSTN, TPI1, PALLD, HMGB1,
FIS1, COTL1, NDUFS3, ABCG2, YBX1, MTCH2, ATP5MJ, TYMS, CLIC1, GPX2, ATP5PD, ANXA2P2, CAMK2N1, HDGF, PCBD1, UQCRC1, IMPDH2, SERPINE2, SLC3A2, TMEM258, SPATA20, TMEM14A, CCND3, FDFT1, MYO5C,
RPL36A, MEST, ACTN4, SFN, UQCRFS1, HMGN2, BEX3, CAV1, GLOD4, ITGAE, NETO2, CAVIN1, KCMF1, OLA1, CA12, COX6A1, COXFA4, SNRPD2, SEC11A, RRM2, MRPL15, EIF3CL, VOPP1, TMEM106C, RPS27,
TMEM97, ATP6V1F, TP53I3, FTH1, ATP1B3, TKT, NDUFB6, PFN2, S100A6, KRT19, ODC1, VAT1, NME4, YWHAQ, STRAP, ATP5MC3, COA3, TUBB, CFL1, GOT2, NDUFC2, TPM1, CD24, GCLC, ANXA4,
ATRAID, SDC1, PDHB, TUBA4A, RPS21, CSTB, RPS15, PSAP, EIF4EBP1, HSPB1, CD63, TIMM8B, HILPDA, RPL34, RPS14, UBE2V1, TRIM16, FZD2, RAN, LRRC59, GABARAP, JUP, UBE2S, APMAP, RPS23,
GCSHP5, CORO1C, ST3GAL5, FTH1P5, EIF4G2, SLC25A3, NAE1, HNRNPA1P10, ARL6IP5, AMIGO2, MYOF, MYL6, EIF3E, IMPA1, AKR1B10, ATP5F1C, AHCYL1, PYGB, MLLT11, UBA1, NDUFB4, CD99, RSL24D1, EEF1B2, KRT18,
TGFBI, DYNC1I2, EPHX1, IARS1, GARS1, PFKP, EEF1A1, UBE2I, DNM1, SLC7A11, ZNF706, PRSS23, ABCD3, UCHL1, SSR2, CUTA, PYCR1, DKK1, PRDX1, ATP5PB, RPL31, TRIM28, NOP10, GLRX5, PABPC1,
RPL39, DPYSL2, IRAK1, NME1-NME2, CAPN2, ANXA5, CTNNAL1, EIF4H, TAGLN2, PSMD8, RPL26, SUCLG1, EIF4B, TAX1BP3, RPL32, HSPA2, PSMD6, LBR, RPL36AL, JTB, HSP90AB1

Study: GSE5542
